Increased/decreased drug resistance in hTERT-RPE1, KBrO3 500.0 µM
Homo sapiens, BioGRID ORCS

KO of genes with a negative Z-score confers sensitivity to drug KO of genes with a positive Z-score confers resistance to drug

Cells: hTERT-RPE1 (Retinal Pigment Epithelium Cell Line)
Setup: Drug Exposure, 18 Days, KBrO3 500.0 µM
Phenotype: response to chemicals
Library: Toronto Knockout version 3 (TKOv3) (CRISPRn, knockout, Cas9)
Format: Pool, positive and negative selection
Genes scored: 17380
Analysis: DrugZ
Hit criterion: Score.1 (Z-score) < -3.0 OR Score.1 (Z-score) > 6.0
Study: Olivieri M (2020), PMID 32649862

Hits (175):
- ATG9A (autophagy related 9A): Z-score -15.4
- SHLD3: Z-score -15
- NHEJ1: Z-score -14.7
- BTAF1 (B-TFIID TATA-box binding protein associated factor 1): Z-score -13.9
- RNF168: Z-score -13.8
- DCLRE1C: Z-score -13.8
- XRCC1: Z-score -12.7
- MAD2L2: Z-score -11.7
- SHLD2 (shieldin complex subunit 2): Z-score -11.4
- SHLD1: Z-score -11.4
- YRDC: Z-score -10.9
- ATM: Z-score -10.7
- LIG4: Z-score -10.7
- DSCC1: Z-score -10.2
- CAND1: Z-score -9.82
- XRCC4: Z-score -9.59
- HMCES (5-hydroxymethylcytosine binding, ES cell specific): Z-score -9.44
- VPS37A: Z-score -9.21
- RB1CC1: Z-score -9.09
- TP53BP1: Z-score -8.8
- CIP2A: Z-score -8.39
- CHTF8: Z-score -8.32
- KEAP1: Z-score -7.9
- HUS1: Z-score -7.86
- RTEL1: Z-score -7.8
- STIP1: Z-score -7.69
- RIF1: Z-score -7.62
- POLE4: Z-score -7.59
- PPP1R8: Z-score -7.54
- POLE3: Z-score -7.39
- RAD1: Z-score -7.33
- UBE2M: Z-score -7.31
- MCPH1: Z-score -7.18
- PUM1: Z-score -7.02
- UBA3: Z-score -6.96
- AGK: Z-score -6.88
- NCOA4: Z-score -6.78
- PDCD10: Z-score -6.61
- ANKRD49: Z-score -6.51
- MDC1: Z-score -6.47
- PTPA: Z-score -6.41
- SOD2 (superoxide dismutase 2): Z-score -6.32
- DDX11: Z-score -6.29
- NBN: Z-score -6.1
- CCNC: Z-score -6.1
- FKBPL: Z-score -6.08
- TIPRL (TOR signaling pathway regulator): Z-score -6.01
- PNKP: Z-score -5.82
- RAD9A: Z-score -5.71
- CUL3: Z-score -5.66
- PGD: Z-score -5.65
- SLC25A28: Z-score -5.56
- BABAM2: Z-score -5.51
- TAOK1: Z-score -5.48
- RAD50: Z-score -5.43
- ARIH1: Z-score -5.39
- RNASEH2A: Z-score -5.33
- DHX9 (DExH-box helicase 9): Z-score -5.29
- AHR: Z-score -5.21
- SLC25A37: Z-score -5.2
- ARNT: Z-score -5.15
- SNRNP40 (small nuclear ribonucleoprotein U5 subunit 40): Z-score -5.07
- TMX2: Z-score -5.07
- CLUH: Z-score -5.04
- NPEPPS: Z-score -5.01
- PTEN: Z-score -5.01
- STARD7: Z-score -4.92
- STOML2: Z-score -4.89
- ACTB (actin beta): Z-score -4.86
- DUT: Z-score -4.8
- ATMIN: Z-score -4.8
- APEX1: Z-score -4.7
- CYB5R4: Z-score -4.69
- NF2: Z-score -4.66
- INTS10: Z-score -4.65
- SFR1: Z-score -4.65
- HAPSTR1: Z-score -4.59
- ESCO2: Z-score -4.46
- POLQ: Z-score -4.46
- DRAP1: Z-score -4.45
- ANAPC15: Z-score -4.43
- RNF8: Z-score -4.42
- SCNM1: Z-score -4.4
- ENO1: Z-score -4.39
- ATP1A1: Z-score -4.34
- RAD51D: Z-score -4.3
- UBE2F: Z-score -4.26
- ZFX: Z-score -4.24
- NAE1: Z-score -4.24
- RAD17: Z-score -4.24
- TRAIP (TRAF interacting protein): Z-score -4.22
- RNASEH2B: Z-score -4.2
- FANCM: Z-score -4.18
- HSP90AB1: Z-score -4.17
- MMS19: Z-score -4.16
- ROCK2: Z-score -4.15
- RAD54L: Z-score -4.12
- CAB39 (calcium binding protein 39): Z-score -4.08
- PAWR (pro-apoptotic WT1 regulator): Z-score -4.05
- THRAP3: Z-score -4.05
- TAX1BP1: Z-score -4.01
- HUWE1: Z-score -4
- UIMC1 (ubiquitin interaction motif containing 1): Z-score -4
- PARP1: Z-score -3.98
- STEEP1: Z-score -3.87
- GATAD1: Z-score -3.85
- PPIL2: Z-score -3.84
- CTDSPL2 (CTD small phosphatase like 2): Z-score -3.81
- AP2S1: Z-score -3.8
- BRAP: Z-score -3.8
- USP9X: Z-score -3.75
- DNTTIP1: Z-score -3.73
- CBFB: Z-score -3.71
- KIF18A: Z-score -3.7
- RNF25: Z-score -3.7
- ERCC6L2: Z-score -3.68
- PTBP1: Z-score -3.65
- POLL (DNA polymerase lambda): Z-score -3.65
- ABRAXAS1: Z-score -3.65
- SLC35B2: Z-score -3.65
- GABPB1: Z-score -3.64
- USP7: Z-score -3.64
- SRSF11: Z-score -3.64
- SLC7A6OS: Z-score -3.63
- MRE11: Z-score -3.59
- RAD51B: Z-score -3.58
- GLMN: Z-score -3.58
- SLC39A9: Z-score -3.55
- RPL28: Z-score -3.55
- IREB2: Z-score -3.55
- EXO1: Z-score -3.55
- ECHS1: Z-score -3.53
- CXXC1: Z-score -3.53
- FRYL: Z-score -3.53
- SPOP: Z-score -3.52
- BRCA1: Z-score -3.5
- DHX35: Z-score -3.5
- AP2M1: Z-score -3.49
- ACTG1: Z-score -3.48
- SCAI: Z-score -3.42
- REV3L (REV3 like, DNA directed polymerase zeta catalytic subunit): Z-score -3.4
- NDST1: Z-score -3.38
- DDI2: Z-score -3.37
- ESCO1: Z-score -3.36
- CYRIB: Z-score -3.36
- MAP4K4: Z-score -3.3
- BABAM1: Z-score -3.29
- PALB2 (partner and localizer of BRCA2): Z-score -3.27
- CNOT2: Z-score -3.26
- ELOB: Z-score -3.25
- H2AX: Z-score -3.22
- ARMC5 (armadillo repeat containing 5): Z-score -3.22
- GLRX3: Z-score -3.22
- WDR7: Z-score -3.22
- ACTR1A: Z-score -3.22
- ATG101: Z-score -3.21
- STAG1: Z-score -3.19
- WDR83: Z-score -3.17
- XRCC2: Z-score -3.16
- KANSL2: Z-score -3.16
- PAK6-AS1: Z-score -3.16
- ICE2 (interactor of little elongation complex ELL subunit 2): Z-score -3.13
- TPI1: Z-score -3.12
- COPS4: Z-score -3.11
- ARHGAP29: Z-score -3.1
- ETS1: Z-score -3.1
- ARFRP1: Z-score -3.1
- MRTO4: Z-score -3.1
- CFAP20: Z-score -3.09
- NSUN5: Z-score -3.08
- ELL: Z-score -3.07
- TAF13: Z-score -3.07
- UBA5 (ubiquitin like modifier activating enzyme 5): Z-score -3.02
- FIGNL1: Z-score -3.01
- NPLOC4: Z-score -3.01
